Organism: Homo sapiens
Source: BioGRID ORCS
Library: CRISPRn Minipool (Murphy, 2017) (CRISPRn, knockout, Cas9)
Format: Pool, phenotype screen
Genes scored: 1120
Analysis: DESeq2
Hit criterion: Score.1 (Log2) > 1.0
Study: Goodwin JM (2017), PMID 28877469

Hits (103):
- TBK1 (TANK binding kinase 1): Log2 4.09
- ATG14 (autophagy related 14): Log2 3.31
- TRAPPC2L (trafficking protein particle complex subunit 2L): Log2 2.83
- RAB1A (RAB1A, member RAS oncogene family): Log2 3.07
- TAF3 (TATA-box binding protein associated factor 3): Log2 2.9
- WIPI2 (WD repeat domain, phosphoinositide interacting 2): Log2 2.75
- TAF6 (TATA-box binding protein associated factor 6): Log2 2.67
- BRD8 (bromodomain containing 8): Log2 2.65
- TRAPPC1 (trafficking protein particle complex subunit 1): Log2 2.53
- BECN1 (beclin 1): Log2 2.52
- ATG5 (autophagy related 5): Log2 2.06
- UBE2N (ubiquitin conjugating enzyme E2 N): Log2 2.43
- ATG16L1 (autophagy related 16 like 1): Log2 2.23
- ATG9A (autophagy related 9A): Log2 2.2
- NAA20 (N-alpha-acetyltransferase 20, NatB catalytic subunit): Log2 2.18
- ATG3 (autophagy related 3): Log2 1.92
- NAA25 (N-alpha-acetyltransferase 25, NatB auxiliary subunit): Log2 2.13
- NRBF2 (nuclear receptor binding factor 2): Log2 2.09
- PGK1 (phosphoglycerate kinase 1): Log2 1.97
- ATG7 (autophagy related 7): Log2 2
- TMED10 (transmembrane p24 trafficking protein 10): Log2 2
- H2BC12 (H2B clustered histone 12): Log2 1.99
- SLC39A14 (solute carrier family 39 member 14): Log2 1.96
- MRGBP (MRG domain binding protein): Log2 1.93
- CUL2 (cullin 2): Log2 1.9
- CNOT1 (CCR4-NOT transcription complex subunit 1): Log2 1.82
- LSM11 (LSM11, U7 small nuclear RNA associated): Log2 1.8
- H2BC13 (H2B clustered histone 13): Log2 1.77
- NCOA4 (nuclear receptor coactivator 4): Log2 1.75
- PIK3C3 (phosphatidylinositol 3-kinase catalytic subunit type 3): Log2 1.69
- NAA30 (N-alpha-acetyltransferase 30, NatC catalytic subunit): Log2 1.61
- TAF4 (TATA-box binding protein associated factor 4): Log2 1.6
- RBBP4 (RB binding protein 4, chromatin remodeling factor): Log2 1.6
- RAB43 (RAB43, member RAS oncogene family): Log2 1.58
- TIPRL (TOR signaling pathway regulator): Log2 1.57
- AP4M1 (adaptor related protein complex 4 subunit mu 1): Log2 1.57
- SYVN1 (synoviolin 1): Log2 1.56
- OPTN (optineurin): Log2 1.33
- RPRD2 (regulation of nuclear pre-mRNA domain containing 2): Log2 1.52
- H2BC5 (H2B clustered histone 5): Log2 1.48
- AP4S1 (adaptor related protein complex 4 subunit sigma 1): Log2 1.46
- RB1CC1 (RB1 inducible coiled-coil 1): Log2 1.45
- SOD1 (superoxide dismutase 1): Log2 1.44
- BRD4 (bromodomain containing 4): Log2 1.42
- TSC1 (TSC complex subunit 1): Log2 1.4
- ZNF217 (zinc finger protein 217): Log2 1.36
- GDI2 (GDP dissociation inhibitor 2): Log2 1.35
- SKIC8 (SKI8 subunit of superkiller complex): Log2 1.35
- PIK3R4 (phosphoinositide-3-kinase regulatory subunit 4): Log2 1.24
- DUT (deoxyuridine triphosphatase): Log2 1.33
- HNRNPM (heterogeneous nuclear ribonucleoprotein M): Log2 1.31
- ACTR5 (actin related protein 5): Log2 1.31
- AP4E1 (adaptor related protein complex 4 subunit epsilon 1): Log2 1.31
- UBA3 (ubiquitin like modifier activating enzyme 3): Log2 1.31
- AP4B1 (adaptor related protein complex 4 subunit beta 1): Log2 1.31
- CCNC (cyclin C): Log2 1.3
- PKM (pyruvate kinase M1/2): Log2 1.29
- PTPA (protein phosphatase 2 phosphatase activator): Log2 1.16
- HSPA8 (heat shock protein family A (Hsp70) member 8): Log2 1.29
- TXN (thioredoxin): Log2 1.29
- ENO1 (enolase 1): Log2 1.15
- RCOR1 (REST corepressor 1): Log2 1.28
- VPS18 (VPS18 core subunit of CORVET and HOPS complexes): Log2 1.28
- ZEB2 (zinc finger E-box binding homeobox 2): Log2 1.27
- OSGEP (O-sialoglycoprotein endopeptidase): Log2 1.23
- NAA35 (N-alpha-acetyltransferase 35, NatC auxiliary subunit): Log2 1.21
- H2BC4 (H2B clustered histone 4): Log2 1.2
- DPF2 (double PHD fingers 2): Log2 1.19
- NF2 (NF2, moesin-ezrin-radixin like (MERLIN) tumor suppressor): Log2 1.19
- SF1 (splicing factor 1): Log2 1.19
- PRPF38B (pre-mRNA processing factor 38B): Log2 1.18
- TSC2 (TSC complex subunit 2): Log2 1.17
- ORC5 (origin recognition complex subunit 5): Log2 1.16
- ATG12 (autophagy related 12): Log2 1.14
- ORC3 (origin recognition complex subunit 3): Log2 1.14
- PPP4C (protein phosphatase 4 catalytic subunit): Log2 1.14
- PCGF1 (polycomb group ring finger 1): Log2 1.13
- WDR48 (WD repeat domain 48): Log2 1.13
- VPS72 (vacuolar protein sorting 72 homolog): Log2 1.13
- WDR5 (WD repeat domain 5): Log2 1.12
- KDM8 (lysine demethylase 8 (putative)): Log2 1.12
- ALDOA (aldolase, fructose-bisphosphate A): Log2 1.11
- METAP1 (methionyl aminopeptidase 1): Log2 1.11
- POT1 (protection of telomeres 1): Log2 1.11
- ZBTB7A (zinc finger and BTB domain containing 7A): Log2 1.11
- DNAJB6 (DnaJ heat shock protein family (Hsp40) member B6): Log2 1.1
- TPRKB (TP53RK binding protein): Log2 1.09
- PGAM1 (phosphoglycerate mutase 1): Log2 1.09
- FAM53C (family with sequence similarity 53 member C): Log2 1.08
- PRMT5 (protein arginine methyltransferase 5): Log2 1.08
- CNOT7 (CCR4-NOT transcription complex subunit 7): Log2 1.06
- FOSL1 (FOS like 1, AP-1 transcription factor subunit): Log2 1.06
- TAF5 (TATA-box binding protein associated factor 5): Log2 1.06
- YEATS4 (YEATS domain containing 4): Log2 1.05
- CFDP1 (chromatin remodeling protein CFDP1): Log2 1.05
- BRD7 (bromodomain containing 7): Log2 1.05
- RBBP5 (RB binding protein 5, histone lysine methyltransferase complex subunit): Log2 1.04
- ARF1 (ARF GTPase 1): Log2 1.04
- WDR11 (WD repeat domain 11): Log2 1.03
- INO80C (INO80 complex subunit C): Log2 1.03
- TOX4 (TOX high mobility group box family member 4): Log2 1.02
- HDAC3 (histone deacetylase 3): Log2 1.01
- PRKRIP1 (PRKR interacting protein 1): Log2 1.01

Screen: Regulators of TAX1BP1 abundance in the absence of FIP200 in H4
targeted mini-pool screen for genes whose depletion results in increased TAX1BP1 levels as determined by GFP-tag and FACS sorting in a FIP200 knock-out background
Cells: H4 (Glioma Cell Line)
Setup: Timecourse, 7 Days
Phenotype: protein/peptide accumulation
